amantadine-4222
Homo sapiens, Harmonizome dataset CMAP Signatures of Differentially Expressed Genes for Small Molecules

Set type: small molecule perturbation
Association: gene-small molecule associations by differential expression of gene following small molecule perturbation
Measurement: gene expression by microarray

Increased expression (97):
CDH15, CSN2, OGFR, UBASH3A, SIGLEC8, CHRNA4, ABCC2, SLCO2A1, MC3R, SPAG11A, MMP14, HAO2, DAPK2, FUBP1, BLTP1, LUM, DACH1, EDN3, THEMIS2, TIE1, APOA1, TSSK2, CCL21, ARHGAP35, ADAMTS8,
CXXC4, REC8, AFF2, REG1A, ARSD, POU6F1, PAPOLB, PDGFRA, IZUMO4, KCNH6, AGXT, LARGE1, KIF25-AS1, MELTF, HTR5A, ABCA12, FZD10, SOX5, GPR37L1, TBXAS1, PRB4, AIM2, ASMT, CALML3, SULT1C2,
GLRA2, MAPK8IP3, IL5RA, ADAM3A, MAB21L4, SLC22A2, EFS, PTGDR2, FAM66D, CDKAL1, RARA, PTGER3, NDUFA2, CLEC10A, ZZEF1, DLGAP1, SLC22A7, KLK13, IL37, CBARP, PTTG2, HOXB3, CSF1, INS, SRPX2,
DOK4, ANGPT4, SLC7A8, DNALI1, CFB, IFITM1, IFI6, EGOT, RSU1, SP110, PATJ, PPARD, H2AC16, NRXN2, PATZ1, ATP9B, CEACAM6, ESPN, HLA-DOA, HTR7, SCGB2A1, DOC2B

Decreased expression (96):
- A1CF (APOBEC1 complementation factor)
- ADAMTS3 (ADAM metallopeptidase with thrombospondin type 1 motif 3)
- AFAP1 (actin filament associated protein 1)
- AFF4 (ALF transcription elongation factor 4)
- AGBL3 (AGBL carboxypeptidase 3)
- AKR1B10 (aldo-keto reductase family 1 member B10)
- ALDH3A1 (aldehyde dehydrogenase 3 family member A1)
- ANOS1 (anosmin 1)
- APBB3 (amyloid beta precursor protein binding family B member 3)
- APOC4 (apolipoprotein C4)
- ARRB2 (arrestin beta 2)
- ASPHD1 (aspartate beta-hydroxylase domain containing 1)
- ATP13A2 (ATPase cation transporting 13A2)
- BATF3 (basic leucine zipper ATF-like transcription factor 3)
- BEX1 (brain expressed X-linked 1)
- BGLAP (bone gamma-carboxyglutamate protein)
- BTF3P11 (basic transcription factor 3 pseudogene 11)
- C10orf88 (chromosome 10 open reading frame 88)
- C1orf105 (chromosome 1 open reading frame 105)
- CACNA2D2 (calcium voltage-gated channel auxiliary subunit alpha2delta 2)
- CATSPERZ (catsper channel auxiliary subunit zeta)
- CEP131 (centrosomal protein 131)
- CES1 (carboxylesterase 1)
- CFAP69 (cilia and flagella associated protein 69)
- CHMP6 (charged multivesicular body protein 6)
- CLDN11 (claudin 11)
- CPED1 (cadherin like and PC-esterase domain containing 1)
- CSF1R (colony stimulating factor 1 receptor)
- CSRNP3 (cysteine and serine rich nuclear protein 3)
- DDX31 (DEAD-box helicase 31)
- ERF (ETS2 repressor factor)
- ETNK2 (ethanolamine kinase 2)
- ETS1 (ETS proto-oncogene 1, transcription factor)
- FBXL7 (F-box and leucine rich repeat protein 7)
- FOXC1 (forkhead box C1)
- GMEB1 (glucocorticoid modulatory element binding protein 1)
- GMPR (guanosine monophosphate reductase)
- HERC6 (HECT and RLD domain containing E3 ubiquitin protein ligase family member 6)
- HNRNPA3P1 (heterogeneous nuclear ribonucleoprotein A3 pseudogene 1)
- HOOK1 (hook microtubule tethering protein 1)
- HSPA1L (heat shock protein family A (Hsp70) member 1 like)
- IFNA17 (interferon alpha 17)
- IFT54 (intraflagellar transport 54)
- IL11RA (interleukin 11 receptor subunit alpha)
- IL17RA (interleukin 17 receptor A)
- IL17RB (interleukin 17 receptor B)
- KANSL1L (KAT8 regulatory NSL complex subunit 1 like)
- KCNMB4 (potassium calcium-activated channel subfamily M regulatory beta subunit 4)
- KIAA0894
- KLF3 (KLF transcription factor 3)
- KRT34 (keratin 34)
- KRT8P12 (keratin 8 pseudogene 12)
- LGR4 (leucine rich repeat containing G protein-coupled receptor 4)
- LINC00597 (long independently transcribed non-coding RNA 597)
- LMO2 (LIM domain only 2)
- LMTK1 (lemur tail kinase 1)
- LOC202181
- LTC4S (leukotriene C4 synthase)
- LY86 (lymphocyte antigen 86)
- MN1 (MN1 proto-oncogene, transcriptional regulator)
- MTHFD2L (methylenetetrahydrofolate dehydrogenase (NADP+ dependent) 2 like)
- NDP (norrin cystine knot growth factor NDP)
- NMB (neuromedin B)
- NR1H3 (nuclear receptor subfamily 1 group H member 3)
- PADI1 (peptidyl arginine deiminase 1)
- PAK3 (p21 (RAC1) activated kinase 3)
- PALMD (palmdelphin)
- PAQR6 (progestin and adipoQ receptor family member 6)
- PDE8B (phosphodiesterase 8B)
- PLA2G7 (phospholipase A2 group VII)
- PLEKHA6 (pleckstrin homology domain containing A6)
- PLEKHF1 (pleckstrin homology and FYVE domain containing 1)
- PLPPR4 (phospholipid phosphatase related 4)
- POLR1F (RNA polymerase I subunit F)
- PPP4R3B (protein phosphatase 4 regulatory subunit 3B)
- PRDM14 (PR/SET domain 14)
- PRF1 (perforin 1)
- PSKH1 (protein serine kinase H1)
- R3HCC1L (R3H domain and coiled-coil containing 1 like)
- RTL10 (retrotransposon Gag like 10)
- S1PR1 (sphingosine-1-phosphate receptor 1)
- SALL2 (spalt like transcription factor 2)
- SLN (sarcolipin)
- SPRYD7 (SPRY domain containing 7)
- ST3GAL5 (ST3 beta-galactoside alpha-2,3-sialyltransferase 5)
- TDRD1 (tudor domain containing 1)
- THBS3 (thrombospondin 3)
- THRAP3 (thyroid hormone receptor associated protein 3)
- TMEM40 (transmembrane protein 40)
- TRPM4 (transient receptor potential cation channel subfamily M member 4)
- VASH1 (vasohibin 1)
- VGLL3 (vestigial like family member 3)
- ZNF254 (zinc finger protein 254)
- ZNF492 (zinc finger protein 492)
- ZNF749 (zinc finger protein 749)
- ZNF778 (zinc finger protein 778)
